CPC019 MCF7 24H-BRD-K86899078-10.0
Homo sapiens, Enrichr library LINCS L1000 Chem Pert

Set type: genes differentially expressed after treatment with a drug or compound
Resource: https://clue.io/

Up-regulated or higher (127):
- AASS (aminoadipate-semialdehyde synthase)
- ADARB1 (adenosine deaminase RNA specific B1)
- ADCYAP1 (adenylate cyclase activating polypeptide 1)
- ADH5 (alcohol dehydrogenase 5 (class III), chi polypeptide)
- AGFG2 (ArfGAP with FG repeats 2)
- AGPAT2 (1-acylglycerol-3-phosphate O-acyltransferase 2)
- AKIRIN2-AS1
- AKR1C3 (aldo-keto reductase family 1 member C3)
- ALDH1L1 (aldehyde dehydrogenase 1 family member L1)
- ALPG (alkaline phosphatase, germ cell)
- ANGPT2 (angiopoietin 2)
- ANKRA2 (ankyrin repeat family A member 2)
- APLNR (apelin receptor)
- APOE (apolipoprotein E)
- ARHGAP11A (Rho GTPase activating protein 11A)
- ARHGAP12 (Rho GTPase activating protein 12)
- ARHGEF3 (Rho guanine nucleotide exchange factor 3)
- ARID4B (AT-rich interaction domain 4B)
- ASCL1 (achaete-scute family bHLH transcription factor 1)
- ATAD2 (ATPase family AAA domain containing 2)
- ATP2B1 (ATPase plasma membrane Ca2+ transporting 1)
- ATP6V0A1 (ATPase H+ transporting V0 subunit a1)
- ATP6V0A2 (ATPase H+ transporting V0 subunit a2)
- ATP6V0E1 (ATPase H+ transporting V0 subunit e1)
- ATXN2L (ataxin 2 like)
- BHLHE40 (basic helix-loop-helix family member e40)
- BMP3 (bone morphogenetic protein 3)
- BTF3P11 (basic transcription factor 3 pseudogene 11)
- CACNG5 (calcium voltage-gated channel auxiliary subunit gamma 5)
- CAPN1 (calpain 1)
- CAPN10 (calpain 10)
- CAPRIN1 (cell cycle associated protein 1)
- CARD10 (caspase recruitment domain family member 10)
- CASQ1 (calsequestrin 1)
- CCDC144A (coiled-coil domain containing 144A)
- CCNA2 (cyclin A2)
- CDC14A (cell division cycle 14A)
- CDC20 (cell division cycle 20)
- CDV3 (CDV3 homolog)
- CEP68 (centrosomal protein 68)
- CEP85 (centrosomal protein 85)
- CFH (complement factor H)
- CGREF1 (cell growth regulator with EF-hand domain 1)
- CLCN4 (Cl-/H+ antiporter 4)
- CLEC4A (C-type lectin domain family 4 member A)
- CLU (clusterin)
- CNDP2 (carnosine dipeptidase 2)
- COPS8 (COP9 signalosome subunit 8)
- COPZ2 (coat protein complex I subunit zeta 2)
- CRISP1 (cysteine rich secretory protein 1)
- CXCR6 (C-X-C motif chemokine receptor 6)
- DENR (density regulated re-initiation and release factor)
- DHRS12 (dehydrogenase/reductase 12)
- DICER1 (dicer 1, ribonuclease III)
- DNAJC6 (DnaJ heat shock protein family (Hsp40) member C6)
- DNMT3L (DNA methyltransferase 3 like)
- DPM2 (dolichyl-phosphate mannosyltransferase subunit 2, regulatory)
- DPT (dermatopontin)
- DTL (denticleless E3 ubiquitin protein ligase adapter)
- DYNC1LI2 (dynein cytoplasmic 1 light intermediate chain 2)
- ECH1 (enoyl-CoA hydratase 1)
- EIF1AX (eukaryotic translation initiation factor 1A X-linked)
- EIF3A (eukaryotic translation initiation factor 3 subunit A)
- ENSA (endosulfine alpha)
- EPN2 (epsin 2)
- ETV2 (ETS variant transcription factor 2)
- EVI5 (ecotropic viral integration site 5)
- FSHB (follicle stimulating hormone subunit beta)
- FSHR (follicle stimulating hormone receptor)
- GALR2 (galanin receptor 2)
- GFAP (glial fibrillary acidic protein)
- GHR (growth hormone receptor)
- GNAT1 (G protein subunit alpha transducin 1)
- GREM1 (gremlin 1, DAN family BMP antagonist)
- GTF2IRD1 (GTF2I repeat domain containing 1)
- GTPBP8 (GTP binding protein 8)
- H2AX (H2A.X variant histone)
- HAVCR1 (hepatitis A virus cellular receptor 1)
- HIGD1B (HIG1 hypoxia inducible domain family member 1B)
- HTR5A (5-hydroxytryptamine receptor 5A)
- IDUA (alpha-L-iduronidase)
- IFT122 (intraflagellar transport 122)
- IGF1R (insulin like growth factor 1 receptor)
- IL22RA1 (interleukin 22 receptor subunit alpha 1)
- IL2RB (interleukin 2 receptor subunit beta)
- IMPG1 (interphotoreceptor matrix proteoglycan 1)
- INO80B (INO80 complex subunit B)
- ITGB1BP2 (integrin subunit beta 1 binding protein 2)
- ITGB5 (integrin subunit beta 5)
- LDB1 (LIM domain binding 1)
- LEPR (leptin receptor)
- LIG3 (DNA ligase 3)
- LMO4 (LIM domain only 4)
- LSM14A (LSM14A mRNA processing body assembly factor)
- MARS1 (methionyl-tRNA synthetase 1)
- MIA2 (MIA SH3 domain ER export factor 2)
- NEU2 (neuraminidase 2)
- NPHP4 (nephrocystin 4)
- NRF1 (nuclear respiratory factor 1)
- NRP2 (neuropilin 2)
- OSBPL7 (oxysterol binding protein like 7)
- PACSIN3 (protein kinase C and casein kinase substrate in neurons 3)
- PECR (peroxisomal trans-2-enoyl-CoA reductase)
- PKP3 (plakophilin 3)
- PLS1 (plastin 1)
- PLXNA1 (plexin A1)
- PMM2 (phosphomannomutase 2)
- POGLUT2 (protein O-glucosyltransferase 2)
- PPP6R1 (protein phosphatase 6 regulatory subunit 1)
- PRDM16 (PR/SET domain 16)
- PRKG1 (protein kinase cGMP-dependent 1)
- PRR14 (proline rich 14)
- PTGDR (prostaglandin D2 receptor)
- RBM6 (RNA binding motif protein 6)
- RNF34 (ring finger protein 34)
- SDHAF3 (succinate dehydrogenase complex assembly factor 3)
- SHC1 (SHC adaptor protein 1)
- SIGLEC8 (sialic acid binding Ig like lectin 8)
- SNX6 (sorting nexin 6)
- SPICE1 (spindle and centriole associated protein 1)
- SYNGR3 (synaptogyrin 3)
- SYTL2 (synaptotagmin like 2)
- TCP11L1 (t-complex 11 like 1)
- TDRD3 (tudor domain containing 3)
- TRIM2 (tripartite motif containing 2)
- UGT8 (UDP glycosyltransferase 8)
- ZSCAN18 (zinc finger and SCAN domain containing 18)

Down-regulated or lower (115):
TRAM2, COA1, ANXA5, H2BC9, CABIN1, PTPN21, LAGE3, FGFR2, TGFBR2, DDX19A, RPN1, CHI3L1, FXYD3, BBS7, MYL9, EED, CD47, DDR1, FLNB, ZC2HC1C, FBRS, CDHR5, TIMM17B, IL1B, C7,
CHRNA4, DAXX, GMIP, SACK1E, CDKL5, PIP4K2B, GNAS, GNPDA1, ANXA2, ANKRD12, ANXA3, ATP8B4, GABRG2, CNOT4, AMH, GUCY1A2, CDC42EP3, DSCC1, SATB1, RALA, TNIP1, MYO1F, COASY, HAMP, DBN1,
GNB3, ADAM5, GLI2, URI1, MRPL19, COX5B, STAT5B, CYP3A4, LSR, DUSP4, JMJD6, BBS4, ADCY1, CASP3, FUT2, CLPTM1, UBE2L6, RPS6, ARHGAP28, ALAD, PSME2, DPP6, NRIP1, CXCL1, ANKLE2,
CES3, IFNA2, DEGS1, GPX7, GFI1B, ARMC8, INPP1, ARL1, BRF2, HROB, CEP135, ACTB, PPP1R13B, BCL3, NUDT21, SPEN, BCL2, GAS7, TMCO1, FERMT2, C8orf44, ASGR1, ARSB, COL6A1, BCL6,
ALOX12, ADGRE3, H2AC6, HNRNPC, GUCA2B, ATP6V1D, ARHGDIB, ANKHD1, H2BC5, BGN, DCAKD, DDOST, TUBB6, AMD1, LPGAT1
